Organism: Homo sapiens
Source: Enrichr library LINCS L1000 Chem Pert
Set type: genes differentially expressed after treatment with a drug or compound
Resource: https://clue.io/

Up-regulated or higher (77):
AAGAB AASS ACTL7A ADAMTS8 ADCK2 ANKRA2 ANKRD40CL ARHGAP19 ASAP2 ATOSB ATXN2L C1orf56 CPD CSK CYP1A2 DBI DHX38 DKFZP434A062 DPYSL4 DUSP26 IFT20 IMPG1 ITGB4 ITIH4 JMJD7
KCNC3 KCNH4 KCNJ12 KDM4A KNG1 LAMP2 LGALS8 LGR4 LILRB3 LOX LSM14A MARS1 MAU2 MRPL15 MVB12B NEUROG3 NOX4 NPRL3 NR0B1 NR0B2 NR4A1 NRF1 NRIP3 NRXN3 NTRK2
NUCB1 NUP42 NYX OTOF PARM1 PIGF PLIN3 PPP2R5B PRPF18 PRR16 PTMA PTPRC RENBP SERPINA6 SFI1 SHTN1 SIGLEC8 SPICE1 SRCAP TANC2 TAPBPL TBC1D1 TDRD3 VPS26C WASHC3
ZNF10 ZSWIM8

Down-regulated or lower (135):
- AASDHPPT (aminoadipate-semialdehyde dehydrogenase-phosphopantetheinyl transferase)
- ACAT2 (acetyl-CoA acetyltransferase 2)
- ACTC1 (actin alpha cardiac muscle 1)
- ACTG1 (actin gamma 1)
- ADAMTSL3 (ADAMTS like 3)
- ADM (adrenomedullin)
- AFF1 (ALF transcription elongation factor 1)
- AKAP13 (A-kinase anchoring protein 13)
- AKAP9 (A-kinase anchoring protein 9)
- ALOXE3 (arachidonate epidermal lipoxygenase 3)
- AMZ2 (archaelysin family metallopeptidase 2)
- ANKRD12 (ankyrin repeat domain 12)
- ANXA2P2 (annexin A2 pseudogene 2)
- APBB2 (amyloid beta precursor protein binding family B member 2)
- APMAP (adipocyte plasma membrane associated protein)
- ARHGEF18 (Rho/Rac guanine nucleotide exchange factor 18)
- ARL4C (ARF like GTPase 4C)
- ASIC2 (acid sensing ion channel subunit 2)
- ASMT (acetylserotonin O-methyltransferase)
- ATG9A (autophagy related 9A)
- ATMIN (ATM interactor)
- ATP2A3 (ATPase sarcoplasmic/endoplasmic reticulum Ca2+ transporting 3)
- ATP2B1 (ATPase plasma membrane Ca2+ transporting 1)
- ATP5PO (ATP synthase peripheral stalk subunit OSCP)
- BACE2 (beta-secretase 2)
- BAHD1 (bromo adjacent homology domain containing 1)
- BCKDHB (branched chain keto acid dehydrogenase E1 subunit beta)
- BCLAF1 (BCL2 associated transcription factor 1)
- BLOC1S1 (biogenesis of lysosomal organelles complex 1 subunit 1)
- BLVRA (biliverdin reductase A)
- BTF3 (basic transcription factor 3)
- C6orf62 (chromosome 6 open reading frame 62)
- CACNB1 (calcium voltage-gated channel auxiliary subunit beta 1)
- CALCRL (calcitonin receptor like receptor)
- CALR (calreticulin)
- CASP10 (caspase 10)
- CASP2 (caspase 2)
- CCHCR1 (coiled-coil alpha-helical rod protein 1)
- CCL18 (C-C motif chemokine ligand 18)
- CCL5 (C-C motif chemokine ligand 5)
- CD207 (CD207 molecule)
- CD24 (CD24 molecule)
- CD6 (CD6 molecule)
- CD81 (CD81 molecule)
- CDK19 (cyclin dependent kinase 19)
- CDKN1A (cyclin dependent kinase inhibitor 1A)
- CEACAM1 (CEA cell adhesion molecule 1)
- CEBPE (CCAAT enhancer binding protein epsilon)
- CENPM (centromere protein M)
- CENPS (centromere protein S)
- CEP135 (centrosomal protein 135)
- CEP83 (centrosomal protein 83)
- CHD3 (chromodomain helicase DNA binding protein 3)
- CIB2 (calcium and integrin binding family member 2)
- CIRBP (cold inducible RNA binding protein)
- CISD1 (CDGSH iron sulfur domain 1)
- CLASP2 (cytoplasmic linker associated protein 2)
- CLIC4 (CLIC family member 4)
- CMPK1 (cytidine/uridine monophosphate kinase 1)
- COG7 (component of oligomeric golgi complex 7)
- COPS7A (COP9 signalosome subunit 7A)
- CPNE3 (copine 3)
- CREB3L1 (cAMP responsive element binding protein 3 like 1)
- CREBZF (CREB/ATF bZIP transcription factor)
- DDX19A (DEAD-box helicase 19A)
- DENND3 (DENN domain containing 3)
- DHX9 (DExH-box helicase 9)
- DLEC1 (DLEC1 cilia and flagella associated protein)
- DOCK6 (dedicator of cytokinesis 6)
- DR1 (down-regulator of transcription 1)
- DRD1 (dopamine receptor D1)
- EBP (EBP cholestenol delta-isomerase)
- EHMT1 (euchromatic histone lysine methyltransferase 1)
- ENO1 (enolase 1)
- EP400 (E1A binding protein p400)
- EPB41L1 (erythrocyte membrane protein band 4.1 like 1)
- FASTKD2 (FASTK mitochondrial RNA regulator 2)
- FAXDC2 (fatty acid hydroxylase domain containing 2)
- FLT1 (fms related receptor tyrosine kinase 1)
- FMO2 (flavin containing dimethylaniline monoxygenase 2)
- FOS (Fos proto-oncogene, AP-1 transcription factor subunit)
- FST (follistatin)
- FUBP1 (far upstream element binding protein 1)
- FXR1 (FMR1 autosomal homolog 1)
- GAPDH (glyceraldehyde-3-phosphate dehydrogenase)
- GFI1B (growth factor independent 1B transcriptional repressor)
- GNG11 (G protein subunit gamma 11)
- H4C4 (H4 clustered histone 4)
- HADH (hydroxyacyl-CoA dehydrogenase)
- HADHB (hydroxyacyl-CoA dehydrogenase trifunctional multienzyme complex subunit beta)
- HEBP1 (heme binding protein 1)
- HESX1 (HESX homeobox 1)
- HLA-DRA (major histocompatibility complex, class II, DR alpha)
- HLF (HLF transcription factor, PAR bZIP family member)
- HLTF (helicase like transcription factor)
- HMGCR (3-hydroxy-3-methylglutaryl-CoA reductase)
- IGHM (immunoglobulin heavy constant mu)
- IL1R1 (interleukin 1 receptor type 1)
- INPP1 (inositol polyphosphate-1-phosphatase)
- ITGA10 (integrin subunit alpha 10)
- KHDC4 (KH domain containing 4, pre-mRNA splicing factor)
- LSR (lipolysis stimulated lipoprotein receptor)
- MELK (maternal embryonic leucine zipper kinase)
- METRN (meteorin, glial cell differentiation regulator)
- MRPS16 (mitochondrial ribosomal protein S16)
- MTCL1 (microtubule crosslinking factor 1)
- NOP14-AS1 (NOP14 antisense RNA 1)
- NUP93 (nucleoporin 93)
- OPLAH (5-oxoprolinase, ATP-hydrolysing)
- PGGHG (protein-glucosylgalactosylhydroxylysine glucosidase)
- PIN1 (peptidylprolyl cis/trans isomerase, NIMA-interacting 1)
- PLXND1 (plexin D1)
- POLE2 (DNA polymerase epsilon 2, accessory subunit)
- PPIL2 (peptidylprolyl isomerase like 2)
- PSME2 (proteasome activator subunit 2)
- PYGL (glycogen phosphorylase L)
- RAI14 (retinoic acid induced 14)
- RETREG2 (reticulophagy regulator family member 2)
- SATB1 (SATB homeobox 1)
- SEC22B (SEC22 homolog B, vesicle trafficking protein)
- SLC25A14 (solute carrier family 25 member 14)
- TFDP1 (transcription factor Dp-1)
- TICAM1 (TIR domain containing adaptor molecule 1)
- TMCO1 (transmembrane and coiled-coil domains 1)
- TMEM230 (transmembrane protein 230)
- TMEM258 (transmembrane protein 258)
- TPD52L2 (TPD52 like 2)
- TRAPPC11 (trafficking protein particle complex subunit 11)
- UBE2L6 (ubiquitin conjugating enzyme E2 L6)
- UBE3C (ubiquitin protein ligase E3C)
- WASHC4 (WASH complex subunit 4)
- WDR83OS (WD repeat domain 83 opposite strand)
- WIPI1 (WD repeat domain, phosphoinositide interacting 1)
- ZNF274 (zinc finger protein 274)
- ZNF586 (zinc finger protein 586)

Gene list: CPC008 MCF7 24H-ncgc00241071-01-10.0
